# ABCF1 knockdown 96h A549

Organism: Homo sapiens
Source: Enrichr library L1000 Kinase and GPCR Perturbations
Set type: genes differentially expressed after knockdown, knockout, mutation or overexpression of the named gene
Resource: https://clue.io/

Up-regulated or higher (300):
MCM3AP, KLF8, GRID2, TMCC1, ADRB1, LINC01558, HNRNPA1, CNOT4, GJB4, EYA3, CPN1, GLRA1, DLEC1, RPS29, SNAPC4, DBT, BMP15, ERC1, RPS6KA6, RALGPS1, AMELY, MYCNOS, PCDHGA8, PKNOX2, TACR1,
GH2, OR2H1, LOC730227, FOXL1, NCAPH, SND1, NEU3, CYP2A7, TNP2, QRICH1, AFF3, CBX2, GCNT4, FUT6, TBX5, SLC8A2, DARS2, ERICH1, ADAM18, HCRTR1, CBX4, TCP10L, ACO2, GFRA4, CA14,
SOX14, CA10, CHML, SLC22A13, DIAPH2-AS1, LRIT1, CAMSAP1, CIITA, OPRM1, ARID1A, CIDEB, GJA5, ZNF391, ZNF480, LPAL2, CASR, BOK, STK3, BTG4, RPL9, MLLT10, RHOV, PHLPP2, PDE1C, NCAM2,
ZNF280A, YY2, MAPK10, CNNM1, LRRC14, TCP10L3, CDC5L, NIPAL2, CDKL2, CEBPB, FAM224A, MTNR1A, ATXN7L1, KIR3DS1, NOP16, OR7C1, ATN1, RIC3, LOC155060, GHRHR, C10orf95, INCENP, RPE, ARHGEF38, ADAMTS12,
MPL, RABIF, KRT81, UMPS, FOXN1, ZNF214, LMAN2, SCMH1, REG1CP, LINC03124, MSH6, CDK13, LUZP2, NRXN1, EIF5B, NEK3, GREB1, ERN1, ATP8B3, ZNF609, AFDN-DT, ADAM22, GPR173, KIF15, FUT3,
IGHV5-78, KIR2DL3, KIR2DS1, TMPRSS2, KAZN, TRIP11, UTP14A, RCVRN, OR2F1, SCAPER, LOC1720, NR6A1, CDK20, KCNC1, SIGLEC7, BCL9, RUNX2, RHO, ZNF384, HTR3B, LRRTM4, ZCCHC10, DNAI2, MIER2, PRLH,
BICRAL, SLC22A11, GABRA3, PCSK6, GPR50, URB1, OR1D2, URGCP, CROCC, CYCS, PAX3, BHMT, SLC14A2, AVPR1B, KCNA1, RANBP17, RIBC2, DNAAF1, CROCCP2, THRB, CBX8, SENP5, THPO, N4BP3, LOC51145,
HADHA, SLC25A30, TEX41, PLEKHG6, PRMT8, MASP1, LYN, CYP7B1, SEMA6C, ZNF37BP, IFNA21, CEP41, P2RY4, GABRB2, VHL, ZNF34, SNU13, VPS50, METTL3, TOP3A, CHAT, ZNF107, COX10, GSTA3, RPLP2,
GLYAT, RPS24, CNTLN, TIMM17A, TFIP11, SCUBE3, RB1, ZNF287, RPL34, LARP7, DSCR4, DELE1, MTUS2, MAS1, CLCNKB, ZNF235, LOC257152, DNAJC16, YWHAH-AS1, MBD4, ZFP2, TRIM26, GOLGA6A, ALLC, PRKG2,
CYLC1, TNNI3K, PRODH2, BPY2, CACNA1E, LOC646934, RANBP9, PACS1, NUP160, ELOA2, TUT7, KIR2DL4, ASH1L, TEX15, GPR162, KIF24, TSNAXIP1, VPS13B, GP6, KCNH1, ST8SIA3, SLC24A2, MC2R, SETDB1, ARL6IP4,
LHX3, P2RX6, LATS1, PRRG2, EFNA2, LRRC3, ELK4, ARHGEF16, CNGB3, CDK2, SLC38A10, GRM7, ZNF132, GNG13, FKBP15, PMS2P4, RGN, PTPN18, KRT83, KIR2DS3, MAGEC3, TIMM8A, SPRYD7, SERPINB10, MSH4,
MORC3, COA1, TMEM177, GOLGA2P5, THOC5, MAP3K13, SPG21, RRP15, MC5R, CA6, ID2B, ARHGEF26, SIRT4, LARGE1, CLEC4M, ZNF675, LPCAT3, CROCCP3, NUP205, ZNF778, HK3, PACC1, NCKIPSD, OR12D2, RPGR

Down-regulated or lower (300):
HES2, RPL30, KCNK7, SPACA1, ZBTB7A, DKFZP434A062, CADM4, RIN1, DHRS7, MTHFR, ASPH, WRNIP1, FRAS1, FTH1P5, TP53BP2, CYP19A1, LOC399904, PFN1, TAF6L, GNAT1, BEST2, TRAV8-3, LOC100131510, MTMR10, LY6G6D,
APC, BUD31, ZER1, PDGFB, CCDC85C, H1-6, PCDHB17P, CRACDL, RPS27, CDH20, TRIM17, LOC100131825, CSF2, KCNJ9, KIF2C, TBR1, HCN2, MAGEB4, AVPR1A, ZZEF1, RPS18, DCC, FBXL8, ATP2B3, TAS2R13,
NFATC1, DMP1, KRT33A, LINC01711, TRAF2, GLRX3, MYH13, ST3GAL2, MCF2, LOC100131532, MAT2A, NF1, UBXN1, TRPC3, MROH9, GRM6, GPX5, NEURL1, MAU2, DELEC1, GUCY1A2, SLC7A5, ZNF157, ELAC1, AGBL3,
JAK3, TBX1, PRO2964, BRF1, MMRN2, CRYBB3, NPHP1, MAGEB3, GOSR2, ULBP1, PDCD2, LOC79999, RBMY2FP, STAMBPL1, GRIA4, NIN, CHRNE, CRYBA1, PPP2R1A, PGK2, CDKL5, ZMAT5, FGF22, MBL1P, RPL23AP53,
AKAP4, PCDHGC3, RAB40A, AVP, GCM1, GADD45GIP1, VWA7, GARNL3, APOBEC3F, KNL1, LYPLA2, CACNA1B, PPP2R5C, KDM4D, FTL, PTPN21, ATF7, ASIC3, LOC100127886, BPESC1, CAPN11, ICAM4, AKAP3, NUDT7, S1PR2,
LRRC37BP1, UPK2, KRTAP5-9, GSC2, PTBP3, KCNA4, DPYSL4, CT62, SQSTM1, PRDM11, SPAG11A, ABCD4, VAMP5, ARHGEF2, TM2D1, MON2, MGAT5, SYDE1, KRT19P2, SMURF1, SYNJ2, HOXD12, TMSB10, PPARA, DCAF4,
FAM110D, SLC12A4, GPR176, MTNR1B, RPL7, UST, PRKACG, NDUFAF5, ZNF839, MYH15, RAD21L1, ACOXL, KCND1, CMKLR1, MYLK3, PAX1, TONSL, CEP250, GAN, GRIK5, OR2H2, OR7A17, GPR137, CYLC2, DCAF15,
PRDM9, SOX1, MYO1B, YIF1B, SPATA31C2, ARPC4, MCF2L2, IMPG2, MYO7B, RPS14, OR7E24, TIGD6, TMEM238L, NFRKB, NEU2, SAA3P, CYP2U1, BPNT1, FGF8, PCDHA2, ROM1, POM121, H2AC18, ANKS1B, FAM66D,
TLE6, GRIK4, PDIA2, DR1, CHRNB3, MAPK8IP1, CHRNA4, PRKAG2, PCDH11X, CRX, CACNA1I, GPR107, RGSL1, MGAT3, CNR1, NOL10, ATP6V0A2, PLA2G2E, FSTL4, H2BC13, SLC16A8, COX11, MRPL28, APAF1, AXL,
RECQL5, GPR4, KANSL3, ANKMY1, PSG11, CBARP, LOC100130741, OSBPL7, CNPY2, PIGQ, IKZF4, HEXA-AS1, CBLB, FLAD1, KCNA5, TRPC5, PHF10, PBOV1, QKI, KMT2D, H2BC11, MIR600HG, LYPLA2P1, NTN3, OPRL1,
H2AC4, FHL5, PMS2P2, DLGAP4, S100A5, ACSBG1, ABCG4, SMIM2, INPP4A, GRK1, HOXD13, OXT, MAPK4, LOC100287483, SNX29P2, HABP4, PKN2, HRH4, CASKIN2, RAB4B, CACNA1G, FBXO24, EIF4G2, KPLCE, PCDHGA11,
GUCA1B, POU6F1, RPS13, DCAKD, SLC66A3, SNF8, ADAMTS13, GRIN1, FGF21, U2AF2, GALR1, PCDHGA3, MC3R, PPP2R3C, CSN1S1, TNR, SEMG2, ERCC2, PSPN, PDS5A, OR2J2, DLGAP2, SLC49A3, PMS2P3, SLC5A4
